Organism: Mus musculus
Source: Enrichr library HDSigDB Mouse 2021
Set type: gene signatures collected for Huntington's disease research
Resource: https://www.hdinhd.org/

Genes (202):
Ubtf Rph3a Arhgap33 Stac3 Elmo2 Bsn Afap1l1 Cxcl14 Trip10 Odad3 Stard8 Cdh24 Smox Bmp1 Lingo3 Slc9a5 Nphs1 Podn Trip6 Gripap1 Myorg Kctd1 Ilrun Actn4 Col4a1
Celf5 Adra1d Hrk Rabl6 Camk2a Smpd4 Pla2g4b Fxyd5 Myo1a Senp3 Cckbr Paqr9 Hdhd5 Tmem210 Bap1 Adgrd1 Hspa1a Mchr1 Brms1 Hnrnpa1 Adam1a Unc13d Ssbp3 Gss Cnksr1
Kcnh4 Ccdc8 Arhgef2 Syt7 Pop5 Lrrc26 Inppl1 Mxra7 Uts2 Grin2c Wwc1 Kcnip2 Sfn Ptgs2 Kcna6 C4b Sema4a Robo3 Adra2c Hpcal4 Elovl1 Aifm3 Ak2 Phospho1 Obscn
Col4a2 Tmc4 Hspa1b Inpp4a Cbln4 Pacsin1 Cplx2 Rtn4rl1 Unc13a Ticam1 Dpp9 Krt80 Sfswap Hipk4 Prss23 Gmeb2 Zmiz1 Fes Lsr Pitpnm3 Nfe2l1 Cyb561d1 Efhd2 Dbx2 Acrbp
Fgd5 Rnf157 Ppp1r16b Mmp17 Dgkz Aoc2 Plod1 Fst Paqr7 Ezr Eftud2 Rgs12 Inf2 Cryab Trmt44 Dusp7 Alox12b Ncs1 Iqsec3 Akt2 Tesc Tbc1d22a Hexa Ptk2b Serpinh1
Clic3 Gpd1 Per3 Kcnk1 Coro2b Mettl17 Metrnl Cenpa Prkcz Oaf Kcnc1 Dlg4 Kcnq2 Ablim2 Rasl10b Sowaha Lingo1 Stac2 Cyp11a1 P3h3 Sgsm2 Ptpn5 Cacng2 Ttyh1 Gabbr1
Ccnd3 Egln1 Ppp2r2c Clk3 Rin1 Disp3 Epor Bcar3 Cx3cl1 Krtcap3 Ddit3 Slc25a37 Hpn Pmepa1 Nptx2 Chst1 Elapor1 Tyro3 Tmem200b Fhod1 Rec114 Htra1 Tmem86b Ddx41 Lratd1
Scrt2 Myo19 Fgfr3 Glul Josd1 Man1c1 Dmpk Kcnip3 Cbs Snai3 Sec14l1 Pxdn Cdk16 Scarb1 Kcnc3 Derl3 Kif17 Mgll Efcab6 Syne4 Lasp1 Ncan Ppm1f Lipg Rnf10
Sema7a Epb41l1

Set: Cortex RNA M38 Module (Plum1) PMID26900923
Study: PMID:26900923
